AA-57-CF49_10uM
Homo sapiens, Harmonizome dataset NIBR DRUG-seq U2OS MoA Box Gene Expression Profiles

Dose=10uM, Menadione, Oxidative stress inducer;Vitamin K3;Cell Division Cycle CDC25 Phosphatase Inhibitors targeting GGCX, VKORC1, VKORC1L1 (Novartis, 4055)

Link: https://pubchem.ncbi.nlm.nih.gov/compound/4055
Set type: drug perturbation
Association: gene-drug perturbation associations by differential expression of gene following drug perturbation
Measurement: gene expression by RNA-seq

Increased expression (15):
- ANAPC11 (anaphase promoting complex subunit 11)
- APRT (adenine phosphoribosyltransferase)
- CT83 (cancer/testis antigen 83)
- RPS15 (ribosomal protein S15)
- CSNK1E (casein kinase 1 epsilon)
- MYL2 (myosin light chain 2)
- FAU (FAU ubiquitin like and ribosomal protein S30 fusion)
- TAGLN (transgelin)
- KRT81 (keratin 81)
- C19orf33 (chromosome 19 open reading frame 33)
- ATP6V0B (ATPase H+ transporting V0 subunit b)
- RPL28 (ribosomal protein L28)
- SERPINH1 (serpin family H member 1)
- PYCR1 (pyrroline-5-carboxylate reductase 1)
- CDC20 (cell division cycle 20)

Decreased expression (3):
- DHRS2 (dehydrogenase/reductase 2)
- ERH (ERH mRNA splicing and mitosis factor)
- NME1-NME2 (NME1-NME2 readthrough)
